Gene set: CPC006 MCF7 6H-px12-30.0
Species: Homo sapiens
Database: Enrichr library LINCS L1000 Chem Pert
Set type: genes differentially expressed after treatment with a drug or compound
Resource: https://clue.io/

Up-regulated or higher (100):
- AASS (aminoadipate-semialdehyde synthase)
- ABI2 (abl interactor 2)
- AKAP9 (A-kinase anchoring protein 9)
- AKR1B1 (aldo-keto reductase family 1 member B)
- AKR1C3 (aldo-keto reductase family 1 member C3)
- AMT (aminomethyltransferase)
- AMZ2 (archaelysin family metallopeptidase 2)
- ANKRA2 (ankyrin repeat family A member 2)
- AOC2 (amine oxidase copper containing 2)
- AP2S1 (adaptor related protein complex 2 subunit sigma 1)
- APEH (acylaminoacyl-peptide hydrolase)
- ARHGEF4 (Rho guanine nucleotide exchange factor 4)
- ASGR2 (asialoglycoprotein receptor 2)
- ASMTL (acetylserotonin O-methyltransferase like)
- ASRGL1 (asparaginase and isoaspartyl peptidase 1)
- ATN1 (atrophin 1)
- ATP6V0E1 (ATPase H+ transporting V0 subunit e1)
- ATP6V1E1 (ATPase H+ transporting V1 subunit E1)
- ATXN10 (ataxin 10)
- ATXN2L (ataxin 2 like)
- BHLHE40 (basic helix-loop-helix family member e40)
- BHMT (betaine--homocysteine S-methyltransferase)
- BID (BH3 interacting domain death agonist)
- BIN3 (bridging integrator 3)
- BRCA2 (BRCA2 DNA repair associated)
- BTN2A2 (butyrophilin subfamily 2 member A2)
- C19orf53 (chromosome 19 open reading frame 53)
- C2CD5 (C2 calcium dependent domain containing 5)
- CALCRL (calcitonin receptor like receptor)
- CAPG (capping actin protein, gelsolin like)
- CARMIL1 (capping protein regulator and myosin 1 linker 1)
- CCDC7 (coiled-coil domain containing 7)
- CCHCR1 (coiled-coil alpha-helical rod protein 1)
- CCR3 (C-C motif chemokine receptor 3)
- CD81 (CD81 molecule)
- CDC40 (cell division cycle 40)
- CDHR1 (cadherin related family member 1)
- CERS4 (ceramide synthase 4)
- CFH (complement factor H)
- CHD1L (chromodomain helicase DNA binding protein 1 like)
- CLN3 (CLN3 lysosomal/endosomal transmembrane protein, battenin)
- COLGALT2 (collagen beta(1-O)galactosyltransferase 2)
- CTBP2 (C-terminal binding protein 2)
- DHRS7 (dehydrogenase/reductase 7)
- DLEC1 (DLEC1 cilia and flagella associated protein)
- DPY19L4 (dpy-19 like 4)
- DYNC2LI1 (dynein cytoplasmic 2 light intermediate chain 1)
- ENDOU (endonuclease, poly(U) specific)
- EP300 (EP300 lysine acetyltransferase)
- EPS8 (EGFR pathway substrate 8, signaling adaptor)
- ERLIN1 (ER lipid raft associated 1)
- FAM149B1 (family with sequence similarity 149 member B1)
- FAM153A (family with sequence similarity 153 member A)
- FAM30A (family with sequence similarity 30 member A)
- FGF5 (fibroblast growth factor 5)
- GPD2 (glycerol-3-phosphate dehydrogenase 2)
- GPR22 (G protein-coupled receptor 22)
- GRN (granulin precursor)
- HEMK1 (HemK methyltransferase 1, mitochondrial release factors N(5)-glutamine)
- HERC6 (HECT and RLD domain containing E3 ubiquitin protein ligase family member 6)
- HSPA13 (heat shock protein family A (Hsp70) member 13)
- JAG1 (jagged canonical Notch ligand 1)
- KCND3 (potassium voltage-gated channel subfamily D member 3)
- KCNJ12 (potassium inwardly rectifying channel subfamily J member 12)
- KCNK1 (potassium two pore domain channel subfamily K member 1)
- KCNK7 (potassium two pore domain channel subfamily K member 7)
- KERA (keratocan)
- KIAA0319 (KIAA0319)
- KIF18B (kinesin family member 18B)
- KIRREL1 (kirre like nephrin family adhesion molecule 1)
- KNG1 (kininogen 1)
- KRT5 (keratin 5)
- LHCGR (luteinizing hormone/choriogonadotropin receptor)
- LOXL1 (lysyl oxidase like 1)
- LYRM1 (LYR motif containing 1)
- MAP3K7 (mitogen-activated protein kinase kinase kinase 7)
- MBNL2 (muscleblind like splicing regulator 2)
- METTL4 (methyltransferase 4, N6-adenosine)
- NALF1 (NALCN channel auxiliary factor 1)
- NOC2L (NOC2 like nucleolar associated transcriptional repressor)
- NOX4 (NADPH oxidase 4)
- NPBWR2 (neuropeptides B and W receptor 2)
- NPRL3 (NPR3 like, GATOR1 complex subunit)
- NR4A2 (nuclear receptor subfamily 4 group A member 2)
- PAX4 (paired box 4)
- PTK2B (protein tyrosine kinase 2 beta)
- PTMA (prothymosin alpha)
- RPL31 (ribosomal protein L31)
- RSU1 (Ras suppressor protein 1)
- SH3BP5 (SH3 domain binding protein 5)
- SNHG32 (small nucleolar RNA host gene 32)
- SYNGR3 (synaptogyrin 3)
- TAF1A (TATA-box binding protein associated factor, RNA polymerase I subunit A)
- TANK (TRAF family member associated NFKB activator)
- TBC1D9B (TBC1 domain family member 9B)
- TEDC2 (tubulin epsilon and delta complex 2)
- TMEM63A (transmembrane protein 63A)
- UBE2C (ubiquitin conjugating enzyme E2 C)
- UBQLN2 (ubiquilin 2)
- XYLB (xylulokinase)

Down-regulated or lower (87):
FUBP1, DEGS1, ADAM5, ACAP1, NRIP3, TAF6, TFDP1, TM4SF1, DENND1C, ATP2A3, PREPL, DUSP3, MTCL1, CAV1, IRF5, BTN3A1, HGF, YRDC, MINDY1, TSPAN6, CMPK1, AP1S1, IARS2, DCP1A, DLG1,
CTNNA1, TMEM97, FBRS, FBXO11, CAPNS1, NUMA1, CCDC33, ATP8B2, GRIK1, LSR, CNIH1, OR7E47P, DENR, APPBP2, EHD1, CD3E, ARHGDIB, SGF29, CPNE3, TMCO1, IPO9, CCDC40, ANK2, MYO10, ELAVL1,
COPS8, COL4A3, STAT5B, PPID, CCL22, APAF1, GRIN1, APRT, GNPDA1, DAXX, AP3S2, CLPTM1, AOAH, SATB1, COPB2, GNPAT, CYFIP2, EGFR, ENTREP3, FFAR2, PSME3IP1, TAX1BP1, ZNF318, CYTH2, RETREG2,
DCPS, HAVCR1, HRH3, ACO2, ZNF451, FCER2, NPAS2, AFF1, GCAT, GPAA1, RALB, CDHR5
